Organism: Homo sapiens
Source: Harmonizome dataset CMAP Signatures of Differentially Expressed Genes for Small Molecules
Set type: small molecule perturbation
Association: gene-small molecule associations by differential expression of gene following small molecule perturbation
Measurement: gene expression by microarray

Increased expression (100):
DHRS2 EZH1 CA5B HAL ACTN2 BTN3A2 ACRV1 PKD1L1-AS1 CXCR6 BATF POU2F2 CCDC134 FPR2 SLAMF8 TNXB CLDN9 RABEP2 ZZEF1 OMG GSTT4 NDRG2 MC1R KLRF1 GPR137 NPY2R
RPL10 CST4 THNSL2 TTYH1 SULT1B1 LINC02249 GP6 LINC00115 FAM163A ADORA1 SLC7A8 LPL GFI1 MED25 CR1 LTBP4 ITGA4 CREBBP TP63 ATP11A CTSZ LMOD1 JUND CD93 ESR1
C8orf44 POLL MAP2K6 HIF3A KCNAB1 TOX GPR85 TUBA3C SLC6A20 SLC17A7 PKNOX2 LINC00216 DCLK2 DEPDC5 DICER1 HFE CTSE PDE2A RAB40A TENT5C PCDHA5 CACNB1 ABCC6 RFXAP RUNX1
STOML1 RGS12 HTR1D PIGR ZMAT4 SHOX2 MMP17 RAB26 VPS53 ACSBG1 KRT19P2 ELN ING2 ZNF667 ZNF550 FUT6 SERHL2 FGF22 CES3 GFOD3P GCNT3 SFI1 SLC11A1 CYP4F2 MMP24

Decreased expression (99):
ABCA7, ABI3BP, AKAP5, ANKH, ANXA10, APOBEC2, APOL6, ARC, ART1, C14orf93, CD82, CINP, CLCN6, COLGALT2, CPPED1, CXCL2, CXCL3, CYTH3, DCAF4, DHRS9, DKFZP434C153, DNAI4, DNASE1L3, DOK5, DUSP9,
EGR2, ELP6, ENO3, EXD3, FOS, FPGS, FSHB, GLB1L, GNG7, GPR21, GPR75, H4C4, H4C5, HHAT, IFNA17, IL24, IL32, IL6, INO80D, ITIH2, KIFC3, KLF13, KLHL25, KRT86, LHPP,
LOC100287590, LOC100294391, LRRC2, MACF1, MEF2D, MILR1, MMP13, MON1B, MVD, NAA80, NLGN1, NSUN6, OBSCN, ODAD2, OXCT2, P2RY6, PDE12, PICK1, PMCHL1, PPP1R3C, PRAF2, PRB3, PRELID3A, PRKCE, PTGS2,
PTPRR, RAB3D, REM1, RFPL1S, RNF122, RNF39, S1PR1, SAYSD1, SLC29A2, SPTBN2, ST6GALNAC2, TAOK1, THRB, TM6SF1, TMEM74B, TNFSF18, TRAC, TRPV1, TUBA4B, WDR4, ZC2HC1C, ZNF234, ZNF334, ZNF573

Set: CP-690334-01-3826
